Organism: Rattus norvegicus
Source: Enrichr library TG GATES 2020
Set type: genes differentially expressed in rat or human cells and tissues after a compound
Resource: https://toxico.nibiohn.go.jp/english/

Genes (621):
2610008E11Rikl, Abca8a, Abcb1a, Abcb9, Abcc2, Abcc6, Abcg5, Abhd1, Abhd2, Abi3bp, Ablim1, Ablim3, Acaca, Acat1, Acat2, Acbd6, Ackr3, Aco1, Acot1, Acot12, Acot2, Acot3, Acot4, Acot7, Acot8,
Acp3, Acsm2, Acsm3, Acss2, Acy3, Adam22, Adamts9, Adcy10, Adig, Adora2b, Aggf1, Agpat3, Ahnak, Aig1, AK3L2-PS, Akap8l, Alas2, Alcam, Aldh1a1, Aldh1b1, Aldh1l1, Aldh1l2, Alpl, Amigo1, Ankh,
Anxa1, Anxa7, Ap1s2, Apbb3, Apex1, Apoa4, Appl2, Aqp7, Arhgap11a, Arhgef19, Arhgef28, Arl4a, Arl6ip1, Armcx4, Asap2, Asns, Aspm, Asrgl1, Atad2, Atf3, Atosa, Atp11c, Atp2b2, Aurka, Aurkb,
Avpr1a, Bace2, Bbs2, Bhlhe40, Birc5, Bkgd, Bmf, Bnip2, Bnip3, Bub1, C18h18orf54, C2cd2, C2cd2l, C5h1orf50, C8h11orf65, Ca2, Cacna1f, Cacna2d3, Cadm1, Cadps2, Castor2, Cavin2, CBM2, Ccdc80, Ccl26,
Ccna2, Ccnb1, Ccnb2, Ccnd1, Ccne2, Ccnf, Ccnl2, Cd14, Cd1d1, Cdc20, Cdc25b, Cdc42ep3, Cdca2, Cdca3, Cdca5l1, Cdca8, Cdk14, Cdkl2, Cds1, Cenpf, Cenpk, Cenpn, Cenpq, Cenpw, Cfl2,
Cgn, Chchd10, Chchd6, Chd9, Chek1, Chrna2, Cidea, Cks2, Clmb, Clpp, Colq, Cltb, Cmtm6, Cmya5, Col14a1, Col1a1, Col1a2, Col4a1, Col5a2, Col6a3, Comp, Coq10a, Corin, Cox7a1, Cpt1a,
Cpt1b, Cpt2, Crat, Crebzf, Crem, Csad, Csgalnact1, Csrp1, Ctla2a, Cxadr, Cxcl1, Cxcl10, Cxcl12, Cxcl13, Cxcl9, Cyfip2, Cyp17a1, Cyp1a1, Cyp1a2, Cyp26a1, Cyp2b3, Cyp2f4, Cyp2j4, Cyp39a1, Cyp3a9,
Cyp4a1, Cyp4a3, Cyp4v3, Cyp51, Cyp7a1, Dab1, Dctpp1, Ddc, Ddx18, Decr1, Decr2, Depdc1, Dhrs1, Dhrs4, Dhrs7, Dio1, Dixdc1, Dlgap5, Dmgdh, Dnajb6, Dnajc9, Dscc1, Dusp1, Dut, E2f1,
Ech1, Eci1, Ect2, Eepd1, Lbp, Ehhadh, Eif4ebp1, Eif4ebp3, Elapor1, Elovl5, Emp1, Enc1, Enpp1, Enpp4, Epm2aip1, Erg28, Ergic1, Eri2, Esco2, Espl1, Ethe1, Exph5, Extl1, Ezh2, Fabp7, Fam184a,
Fan1, Fbln5, Fcna, Fdft1, Fdps, Fgf21, Fhip2a, Filip1l, Fkbp5, Flna, Fndc4, Fstl1, Fzd4, Gabarapl1, Gadd45a, Gadd45b, Gale, Gar1, Gas5, Gask1b, Gata6, Gbe1, Gcdh, Gde1, Ggh,
Glyatl2, Gm2a, GM4961, Gnb5, Gpam, Gpatch4, Gpm6a, Gpr37, Gpsm2, Gramd2b, Gstp3, Gucy1b1, Gulo, H1f10, H2ax, H2az1, Hacl1, Hadha, Hadhb, Harbi1, Haus4, Hdc, Hdhd3, Heatr4, Hibch,
Hlcs, Hmgcl, Hmgcr, Hmgcs1, Hmmr, Hpse, Hsd11b2, Hsd17b7, Hsdl2, Hspa4l, Hspb1, Hyls1, Id2, Id3, Idi1, Ifrd1, Ift57, Igfals, Igfbp1, Igfbp2, Igll2, Il1rn, Impa2, Inhba, Inhbb,
Inhbe, Inpp1, Iqgap3, Irs2, Isg20, Islr, Itsn1, Izumo4, Kcnk5, Kif11, Kif20a, Kif20b, Kif22, Kif23, Kifc1, Klf11, Klf9, Knstrn, L3hypdh, Laptm4b, Lcn2, Cdk1, Ldhd, Lgals1, Lgsn,
Lima1, Limch1, Lipc, Lmnb1, LOC100910424, LOC100910558, LOC102550606, LOC102553917, LOC102555644, LOC134484068, LOC501038, Lox, Loxl2, Lpcat3, Lpl, Lrat, Lrp3, Lrp5, Lrrfip1, Lss, Ltbp4, Lysmd2, Mapkapk3, Marcks, MCHM2,
Mcm4, Mcm5, Mcm6, Mcm7, Mcrip2, Melk, Meox2, Metap1d, Mex3b, Mical2, Mims2, Miox, Mki67, Mlxipl, Mlycd, Mpc1, Mpc2, Mpzl2, Mrps18b, Mrps27, Msmo1, E2f2, Mtmr7, Mvd, Mvk,
Mybl1, Myh10, Myl9, Myo5b, Nabp1, Nampt, Nap1l1, Nat8, Nbn, Ncapd2, Ncaph, Nceh1, Nectin2, Nectin3, Neurl3, Nfe2, Nfe2l2, Nfkbib, Cbfb, Nim1k, Nr1d2, Nr1i3, Nrep, Nt5e, Nucb2,
Nudt6, Nuf2, Nupr1, Nusap1, Oaf, Ogt, Osbpl11, Otub2, P2ry2, Palld, Palmd, Papss2, Paqr9, Pbk, Pcdh18, Pclaf, Pctp, Pde4b, Pdgfrb, Pdzph1, Pelo, Per2, Pex11a, Phlda3, Phtf1,
Pklr, Pla2g12a, Pla2g4a, Plekhb1, Plin5, Plk1, Plk2, Pmm1, Pmvk, Popdc2, Porcn, Ppan, Ppcs, Ppm1k, Ppox, Ppp1r3b, Ppp2r1b, Ppp2r2d, Prc1, Prelid2, Prkcb, Prss23, Prss32, Psip1, Psma7,
Pter, Ptprd, Ptprf, Pttg1, Pxdn, Pygl, Qtrt1, R3hdm2, Rab30, Rab31, Racgap1, Rad23a, Rarb, Rb1, Rbl1, Rbm15, Rbm39, Rbm5, Rbpms, Rcan1, Reep6, Rfc4, Rgs16, Rhof, Riox1,
Ripply1, Rmdn2, Rnf11l2, Rnf213, Ropn1l, Rpa1, Rprm, Rrm1, Rt1-ec2, S1pr1, Saxo6, Sc5d, Scap, Scd, Scly, Sdad1, Sdc1, Sds, Selenos, Sema6a, Serpina7, Serpinh1, Sgce, Sgk1, Shcbp1,
Siah2, Siglecf, Sik2, Ska1, Slc13a4, Slc17a2, Slc17a3, Slc17a4, Slc20a2, Slc22a5, Slc23a2, Slc25a20, Slc25a21, Slc25a23, Slc25a33, Slc26a1, Slc28a2, Slc2a2, Slc2a5, Slc34a2, Slc46a1, Slc4a1, Slc4a4, Slc6a9, Slco1a4,
Slco1a6, Slco1b2, Slpi, Smarca2, Smc2, Smc4, Smtn, Snap29, Snx14, Sorbs1, Xdh, Sorl1, Sox4, Spc24, Spc25, Spmip11, Spon2, Sqle, Srd5a1, Srfbp1, Srsf1, Ssx2ip, St6gal1, Stac3, Stap2,
Stk24, Stn1, SUPT3, Svip, Tacc3, Tagln, Tatdn3, Tbc1d31, Tbccd1, Tcf19, Tcf21, Tef, Ten1, Tfap4, Thrsp, Timm10b, Tk1, Tkfc, Tma16, Tmem120a, Tmem144, Tmem14c, Tmem37, Tnfaip3, Tnfrsf12a,
Tnfrsf9, Tnfsf13, Tom1l2, Top2a, Topbp1, Tpm2, Trib3, Trim59, Trmt61a, Tsc22d1, Tspyl4, Tstd1, Tstd3, Ttk, Tubb2a, Tubb5, Tubb6, Ube2c, Ube2o, Ube2t, Ugp2, Ugt2b34l1, Uhrf1, Upp1, Uqcc6,
Vegfb, Vim, Vnn1, Vwa8, Wee1, Wfdc3, Xiap, Xpnpep2, Ythdf2, Zeb2, Zfas1, Zfp207, Zfp266, Zfp367, Zfp618, Zfp68, Zfp758, Zfp874b, Zfp958l1, Znrf1

Gene set: 3d SST
